Silenced gene: PODXL2
Species: Homo sapiens
Database: CM4AI KOLF21J CRISPRi Gene Perturbation Atlas, Harmonizome

Up-regulated genes (239):
ABCA5, ABCG5, ACTL10, ADGRG3, ADRB2, AGT, AIRE, AJM1, AKR7A3, ALDH3B2, ALPG, AMH, AMIGO1, ANKRD30A, ANO3, AQP7B, ARL10, ARL5C, ART1, ASB9, ASDURF, ASIC4, ATP1A4, B3GAT2, BIRC3,
BOLL, BRF2, BTBD16, C10orf90, C1orf87, C20orf144, C2CD4A, C5orf46, CATIP, CCDC121, CCNP, CD160, CD300A, CDK17, CEND1, CFAP45, CFAP73, CFAP97D2, CHADL, CHPT1, CLDN16, CLDN9, CLEC14A, CLEC2A, CLEC6A,
CLIP4, CLRN2, CNOT2, COMMD9, COQ2, CPA6, CPNE6, CRYBB2, CSPP1, CXCL16, CXCR2, CXCR5, CYP3A4, CYTL1, DERPC, DES, DKK2, DKK4, DLK2, DMRT3, DMRTC1B, ECI1, EEF1AKMT2, EFCAB3, EFCC1,
EIF4E1B, EMILIN3, ENPP7, ENTPD6, ESAM, EXOC1L, F13B, FAM181B, FGF3, FGF7, FGR, FXYD3, GAA, GABRD, GALE, GARIN1B, GARIN6, GIPR, GJA4, GJD2, GLCCI1, GP2, GPD1, GPKOW, GRM6,
GYPB, H3C13, HAVCR1, HCAR1, HCRTR2, HDAC7, HIC1, HOPX, HRH1, HS3ST3A1, IL12RB1, INSRR, IRF5, ITPR1, KCNA1, KCNJ15, KCNMB1, KCNV1, KCTD4, KDELR3, KISS1, KLF14, KLLN, KRT222, KRTAP2-3,
LCN1, LHX5, LOC124903317, LOXL4, LRIG3, LRRC24, LRRC43, LRRC49, LRRC73, LSM1, LTBR, LY6G6C, MAG, MAJIN, MBD6, MFAP4, MICOS10-NBL1, MPL, MRC1, MRPS34, MS4A12, MSX2, MT1A, MTRFR, MYBPHL,
MYH1, NEUROD2, NHS, NIPAL4, NOBOX, NOX1, NRROS, NTN5, OGG1, OR1L6, OR51I2, OR9H1, ORC6, OTUD6A, PABPC4L, PABPN1, PALMD, PAX7, PCDHB16, PDPK1, PI16, PIWIL1, PLCD4, PLG, POPDC2,
POU3F2, PROC, PTGFR, RAPGEF5, RNF148, RRAGC, RSPO1, S100A5, SBSN, SERPINB2, SERPINB5, SERTM2, SGPP2, SLC10A7, SLC22A14, SLC22A7, SLC36A3, SMIM5, SNAI2, SOX18, SPHK1, SPI1, SPIRE1, SRSF4, ST6GALNAC1,
SULT1A2, SULT2A1, SYTL4, TAF13, TAS2R43, TEX38, TFAP2B, TFEC, TGM3, TIMD4, TLR6, TMCO1, TMEM100, TMEM126A, TMEM238L, TMEM45B, TMEM82, TMPRSS15, TMPRSS4, TNFRSF6B, TRPC5OS, TUBB1, UBA1, UBQLN3, UCP1,
USP17L7, VCX3B, VHL, VIT, VXN, ZC3H12C, ZFP36, ZFP92, ZMYND15, ZNF177, ZNF180, ZNF417, ZNF618, ZNG1E
